# IGF2-SKBR3

Organism: Homo sapiens
Source: Enrichr library LINCS L1000 Ligand Perturbations
Set type: genes differentially expressed after treatment with a ligand
Resource: https://clue.io/

Up-regulated or higher (182):
ACTG2, AIM2, APMAP, APOA2, APOBEC3B, ARID5B, ASCL1, ASRGL1, ATP10B, AVIL, AXIN1, BCHE, BCL6, C14orf132, CADM1, CALCA, CALD1, CAV1, CBLB, CD200, CD36, CD9, CDH1, CEACAM1, CELF2,
CHI3L1, CHN2, CIAO3, CIB2, CKB, CLCA1, CLDN3, CLIC5, CLMN, CMAHP, CNPY3, COBL, COPS7A, CPB2, CRELD2, CRYAB, CSPG4, CTSV, CTTN, CUX2, CXCL14, CXCR4, DCXR, DDC, DDX10,
DEFB1, DERA, DFFB, DMTF1, DNAJB6, DNAJC15, EIF1AY, ESR1, FABP1, FABP5, FERMT2, FKBP1B, FMO5, FMOD, FZD5, GAL, GPER1, GRN, GSTO1, H1-0, H1-10, HLA-DOB, HLA-DPA1, HLA-DQA1, HOMER2,
HPD, HSD11B2, HSPA2, HSPBAP1, IFNAR1, IGFBP2, IL1RAP, IRS1, KCNMA1, KDM5D, KDM7A, KLF4, KLHDC2, KLK11, KMO, KRT14, KRT23, LEFTY2, LGR5, LILRB2, LITAF, LOC100505650, LOXL2, LYSET, LYST,
MAGEA3, MCAM, MED21, MFHAS1, MME, MMP1, MMP12, MMP3, MT1E, MT1M, MTSS1, MYCL, MYCN, NAV2, NCK1, NEK3, NQO2, NRG1, ODC1, P2RY14, PAH, PCK1, PFKL, PLBD1, PLPP1,
POSTN, PPBP, PRAME, PRUNE2, PTPRZ1, RBP1, RCBTB1, REG3A, RNF167, RPA3, RUBCNL, SAT1, SCGB1D2, SCGB2A1, SCN3A, SERPINA1, SERPIND1, SERPINF1, SLC16A1, SLC25A13, SLC26A2, SLC26A3, SLC2A2, SLC2A6, SLC39A14,
SLC5A6, SMC6, SOX17, SPOCK1, ST18, ST3GAL6, ST6GALNAC2, TAGLN, TAPBPL, TCF7L2, TGFBI, THY1, TKTL1, TNFAIP6, TNS3, TP63, TPD52, TSPYL5, TUBB2A, TUBB2B, TXNL4B, TYRP1, UGP2, UGT2B28, UVRAG,
VAMP1, VWA5A, WIPI1, XIST, XPO7, YPEL5, ZMYM2

Down-regulated or lower (150):
ABCC3, ACOX2, ADCY1, AGR2, AGTR1, AKR1B1, AKR7A2, AKR7A3, AMFR, AMIGO2, ARHGDIB, ARHGEF6, ASAH1, BST2, C1orf116, C6orf62, C7, CA12, CCL19, CD24, CDC42, CEACAM6, CFD, CHAC1, CITED2,
CLDN4, CLEC3B, CLU, CORO1A, CRK, CSGALNACT1, CSTA, CXCL2, CXCL3, CXCL8, CYTIP, DCN, DKK1, DPP4, DYNLT3, ECM1, EDN1, EFNB2, EIF2S3, EIF5A, EMP1, EPB41L1, EPHA3, ERMP1, FBN1,
FGG, FOLR1, FSCN1, FXYD5, GALNT1, GATM, GIMAP6, GLRX, GNAS, GOLM1, GPRC5A, GSTA1, HOPX, INAVA, ISYNA1, ITM2A, KAT6A, KBTBD11, KLF2, KRT81, LAMB3, LDHB, LMO2, LRRFIP1, LRRN3,
LUC7L3, MAFB, MAP3K5, MAP7, MEOX2, MGP, MPZL1, MYO6, NR4A2, NRIP1, PAPSS2, PDLIM5, PEG10, PEG3, PEX11A, PFKFB3, PGD, PIEZO1, PLAAT3, PLAGL1, PLIN3, PPIB, PPP3CA, PRRC2C, PTPN11,
PTPN13, PTX3, RAD23B, RARRES1, RBM34, RBM47, RCAN2, RHOBTB3, ROBO1, RPN2, RPS11, RPS4Y1, S100A10, S100A14, S100P, SCARB1, SEPTIN11, SEPTIN6, SERPINB5, SGK1, SLC35F2, SLC7A11, SLPI, SMARCC1, SMC1A,
SOX4, STAR, STS, STT3A, STUB1, STX1A, SUSD4, SYT1, TARP, TCAF1, TFF1, TGFB1, TGOLN2, TLE4, TM4SF1, TMEM87A, TNFAIP3, TNIK, TOB1, TRIM16, UBE2C, UCHL1, VPS4B, XYLT1, YWHAB
